VPS11
Homo sapiens, CM4AI KOLF21J CRISPRi Gene Perturbation Atlas, Harmonizome

Up-regulated genes (243):
CPNE6 COL15A1 RELN EME1 MAB21L3 CLVS2 CXorf65 ZNF581 GJD3 ZNF541 SLAMF9 VCX3A OR56B2 CACNG3 GREB1 TMEM184A TNFRSF6B TMIE WASHC2A PRAP1 SLC36A3 EBF1 LY6E GPR21 HAO2
OR4N2 ACSL5 ALDH3B1 TLR4 ROBO4 CLCNKA FAM25A CD300LF GCSAM HAL SETDB1 VWA3A SIM1 APEX2 TENT4B PON1 OXGR1 BTBD6 PRELP ZNF875 SNX22 APOBEC3A OR56A3 HGD CFAP45
SMCP MBOAT4 GOLGA6D SIGLECL1 MAP3K13 TMEM141 RERGL C7orf33 LCE1C PLIN1 GPAT2 FBLN2 CD22 GATA3 NTRK2 LRRC25 TXLNB GALR2 LRRC63 KCNJ4 GNL3L PPARA ABCA12 SCAF11 SFTPB
SKIC3 CIMIP2C HABP2 RBMXL2 BLOC1S4 SYCP1 TMSB4X SLCO2A1 UGT2B17 VWA7 UBXN8 PERM1 PFKFB1 NIPSNAP2 LRRC32 ADAM21 FAM181B SIM2 GLT6D1 MRPL54 KCNMB1 NACAD LVRN DACT1 FATE1
DAND5 MT1B CCDC17 ANGPTL6 ERVFRD-1 TPTE PCDHA3 FOXD3 TADA3 ZNF804A PDYN PGM5 ADH5 HTR3C MICAL2 CAMK2A EXTL1 STARD6 SOX18 AGXT2 BIRC3 SLC22A16 GPD1 FYB1 C1QL2
TEK COX6A2 FXYD7 NKX6-1 QRFP CD8A LCP1 P2RY13 ETFA ABCA10 SLC28A2 MYSM1 ZFP82 SP7 USH1G PIK3R6 ZNF547 PTGER3 ARL5C SPIN2B SMIM22 OR52I2 PTAR1 FAM91A1 BCL7B
FABP3 ESX1 GLOD5 GANC SP100 MBD5 SPATA31H1 LYL1 ZFTA NAALADL1 GLYAT GRIN3A LAIR1 SPINK4 TMEM235 TBC1D3L CEP295NL GSTT2 NPR2 GGACT IQCF1 RHCG RSPH10B CCN6 RPS18
DLL4 KPNA1 EEF2 FIBIN LY6H XRCC4 WFDC9 DENND3 SPATA31G1 ASAP1 BPIFC GPR149 CLIC1 RNF146 B3GNT9 RBBP8NL CCR6 CAPS FEZF1 SCN8A CCP110 DMRTB1 HRG LNX1 FOXD4
HAO1 ZCCHC18 OIT3 ZPLD1 MYL3 PRSS2 ITK LCN15 CASP3 FAM110D B3GNT7 RET AFDN TCEA3 TM4SF19 C15orf62 DOLK GPR150 RBM7 NPPC B4GALNT1 TTBK1 MTTP PLAG1 DCST1
KLHL1 F7 CEACAM8 CPED1 PECAM1 EFCC1 PDE7B PRDM6 WBP2NL MEIS1 CHRNB2 LPO TIE1 ZFR2 CDK12 WDR91 C1orf105 STAT4
